Clonidine (hydrochloride)_SW480
Homo sapiens, Harmonizome dataset Tahoe Therapeutics Tahoe 100M Perturbation Atlas

Clonidine (hydrochloride) perturbation in SW480 cell line (Tahoe Therapeutics)

Set type: drug perturbation
Association: gene-drug perturbation associations by differential expression of gene following drug perturbation
Measurement: gene expression by RNA-seq

Increased expression (100):
HSP90AA1, MYH9, HSP90AB1, RPL23, TMSB10, MT2A, RPS19, HNRNPA2B1, PTMA, HNRNPH1, PLEC, SFPQ, HNRNPA1, LUC7L3, RPS3, RPS12, MSN, NPM1, SET, TOP2A, CALM2, RPL37A, DSPP, HSPD1, HSP90B1,
SMC1A, SON, RPS2, ITPR2, PPP1R15A, SRSF5, RPS6, TPI1, KRT18, ACTN1, ARGLU1, RPL35A, TMF1, CENPF, RPL3, RPL18, KTN1, BRD2, RPLP2, FLNA, NSMF, RPS17, DNAJC5, PCM1, YAP1,
PCLO, SAMD4A, HNRNPDL, EIF5B, EIF1, PCBP2, H1-4, RPL36, PRRC2C, NFAT5, FTL, BRD4, RPL12, CPNE1, MAN1A1, FNDC3B, PABPN1, HNRNPM, PHLDB2, TXNIP, EIF5, SMAD3, RPL26, RNF43, SMC4,
HIVEP2, CLTC, RPS21, VIM, RBP1, H1-2, MYL6, DIAPH3, RPS14, ENO1, CTBP2, WWC1, PTMS, HMGB2, EIF4G1, ACTN4, DOCK5, SRRM2, NUCKS1, PFN1, HNRNPH3, NUMA1, RPS27A, TPX2, EEF1G

Decreased expression (100):
- ROBO2 (roundabout guidance receptor 2)
- CDH13 (cadherin 13)
- NKD1 (NKD inhibitor of Wnt signaling pathway 1)
- NAV2 (neuron navigator 2)
- SLC5A3 (solute carrier family 5 member 3)
- VCL (vinculin)
- MAML2 (mastermind like transcriptional coactivator 2)
- GAPDH (glyceraldehyde-3-phosphate dehydrogenase)
- ANXA2 (annexin A2)
- PDE4D (phosphodiesterase 4D)
- SKAP1 (src kinase associated phosphoprotein 1)
- CDK6 (cyclin dependent kinase 6)
- VOPP1 (VOPP1 WW domain binding protein)
- CDKAL1 (CDKAL1 threonylcarbamoyladenosine tRNA methylthiotransferase)
- ZBTB20 (zinc finger and BTB domain containing 20)
- PTPRN2 (protein tyrosine phosphatase receptor type N2)
- CCND1 (cyclin D1)
- ADGRL2 (adhesion G protein-coupled receptor L2)
- ANO1 (anoctamin 1)
- TMEM123 (transmembrane protein 123)
- TAS2R14 (taste 2 receptor member 14)
- PHLDA1 (pleckstrin homology like domain family A member 1)
- GBE1 (1,4-alpha-glucan branching enzyme 1)
- SNTB1 (syntrophin beta 1)
- SLC2A3 (solute carrier family 2 member 3)
- IMMP2L (inner mitochondrial membrane peptidase subunit 2)
- FRMD5 (FERM domain containing 5)
- LDHA (lactate dehydrogenase A)
- SLC2A1 (solute carrier family 2 member 1)
- POLR2A (RNA polymerase II subunit A)
- WWOX (WW domain containing oxidoreductase)
- RAD51B (RAD51 paralog B)
- NPAS2 (neuronal PAS domain protein 2)
- MYCBP2 (MYC binding protein 2)
- USP34 (ubiquitin specific peptidase 34)
- ANKRD28 (ankyrin repeat domain 28)
- EGR1 (early growth response 1)
- DIAPH2 (diaphanous related formin 2)
- TBC1D8 (TBC1 domain family member 8)
- PIBF1 (progesterone immunomodulatory binding factor 1)
- PERP (p53 apoptosis effector related to PMP22)
- ANKRD10 (ankyrin repeat domain 10)
- BACE2 (beta-secretase 2)
- SLC38A1 (solute carrier family 38 member 1)
- TPM4 (tropomyosin 4)
- OSBPL3 (oxysterol binding protein like 3)
- ETNK1 (ethanolamine kinase 1)
- SDK1 (sidekick cell adhesion molecule 1)
- SCD (stearoyl-CoA desaturase)
- EEPD1 (endonuclease/exonuclease/phosphatase family domain containing 1)
- DDX17 (DEAD-box helicase 17)
- GMDS (GDP-mannose 4,6-dehydratase)
- AHNAK (AHNAK nucleoprotein)
- IGF1R (insulin like growth factor 1 receptor)
- WDFY2 (WD repeat and FYVE domain containing 2)
- EZR (ezrin)
- COBL (cordon-bleu WH2 repeat protein)
- GRIK5 (glutamate ionotropic receptor kainate type subunit 5)
- ATXN1 (ataxin 1)
- ROBO1 (roundabout guidance receptor 1)
- PATJ (PATJ crumbs cell polarity complex component)
- MACC1 (MET transcriptional regulator MACC1)
- RPS24 (ribosomal protein S24)
- LPP (LIM domain containing preferred translocation partner in lipoma)
- MRPS6 (mitochondrial ribosomal protein S6)
- TCF12 (transcription factor 12)
- EMP1 (epithelial membrane protein 1)
- TRMT11 (tRNA methyltransferase 11)
- NF1 (neurofibromin 1)
- ITGB4 (integrin subunit beta 4)
- SPDYA (speedy/RINGO cell cycle regulator family member A)
- HDAC8 (histone deacetylase 8)
- SBF2 (SET binding factor 2)
- GNB1 (G protein subunit beta 1)
- KDM4C (lysine demethylase 4C)
- KIZ (kizuna centrosomal protein)
- ARHGAP32 (Rho GTPase activating protein 32)
- FUT8 (fucosyltransferase 8)
- BIRC6 (baculoviral IAP repeat containing 6)
- LRBA (LPS responsive beige-like anchor protein)
- SPATA13 (spermatogenesis associated 13)
- TEAD1 (TEA domain transcription factor 1)
- JMJD1C (jumonji domain containing 1C)
- PHF14 (PHD finger protein 14)
- P4HA1 (prolyl 4-hydroxylase subunit alpha 1)
- ZKSCAN1 (zinc finger with KRAB and SCAN domains 1)
- LMCD1 (LIM and cysteine rich domains 1)
- AP3B1 (adaptor related protein complex 3 subunit beta 1)
- EXOC4 (exocyst complex component 4)
- TBC1D5 (TBC1 domain family member 5)
- FTH1 (ferritin heavy chain 1)
- SH3D19 (SH3 domain containing 19)
- AOPEP (aminopeptidase O (putative))
- HLCS (holocarboxylase synthetase)
- SEMA3A (semaphorin 3A)
- SERINC5 (serine incorporator 5)
- TNS3 (tensin 3)
- KDM3A (lysine demethylase 3A)
- KLF5 (KLF transcription factor 5)
- AGAP1 (ArfGAP with GTPase domain, ankyrin repeat and PH domain 1)
